# atorvastatin DB01076 human GSE2450 sample 2484

Organism: Homo sapiens
Source: Enrichr library Drug Perturbations from GEO
Set type: genes differentially expressed after treatment with a drug or compound
Resource: http://www.ncbi.nlm.nih.gov/geo/

Up-regulated or higher (350):
A1CF, A2M, ABHD4, ADAP1, ADIPOR2, AGPAT1, ALDH3A2, ALS2CL, AMT, ANAPC1, APLNR, APOC1, APOD, AQP1, ARHGEF3, ARHGEF38, ARMCX6, ART1, ASF1B, ASH1L, ASRGL1, ATAT1, ATF4, BBOF1, BCAM,
BCKDHA, BMP15, BPIFA1, BTNL3, BTNL8, BZW2, C1orf105, C8B, CA1, CA14, CA9, CAMLG, CAMTA2, CAPN10, CATSPERZ, CCDC9, CCNP, CCSER2, CCT4, CD1A, CD34, CD3E, CD5, CD79A, CD99,
CDC25B, CEACAM3, CFL1, CGGBP1, CHST10, CILP, CLIC1, CLTC, CNR2, COA7, CORO1B, CRMP1, CRTAP, CTDSP1, CTF1, CUEDC2, CUTA, CYB5R3, CYFIP1, DCAF11, DCTN3, DDIT3, DDN, DGKD, DHX32,
DIABLO, DMWD, DNAAF5, DNAJC7, DOLPP1, DRG1, DUSP22, E2F4, ECD, EEF1D, EIF2B2, EIF3H, EIF3L, EXT2, F8A1, FAM222B, FAM53B, FAU, FAXDC2, FIG4, FKSG49, FLRT1, FMO4, FTH1P5, FZD4,
GABRQ, GAK, GAS6, GLYR1, GML, GP1BA, GRIK5, GRIP2, GRK2, GSTM1, GSTM2, GSTO1, GUCY1A1, H3P6, H4C3, HGH1, HILPDA, HMBOX1, HNRNPL, HOXA6, HSPB6, HTRA1, IFITM1, IFNA13, IFT122,
IFT52, IGLV2-11, IPO13, ITGA10, ITIH2, IVL, JAM3, KAT2A, KAT7, KATNIP, KCNMB1, KCNMB4, KCNS1, KIF3C, KLF2, KLF7, LAIR2, LAMP1, LGALS3, LMCD1, LMNA, LMO3, LOC100293559, LOC100507009, LOC100507328,
LOC728825, LRCH4, LUZP4, MALL, MAP3K11, MAPK13, MAPKBP1, MBOAT2, MGP, MIIP, MINDY1, MIR9-1HG, MKNK2, MMP14, MNMIP1, MUL1, MXRA7, MYOZ1, NDN, NDUFB5, NDUFS2, NFE2L1, NHERF1, NOL9, NOP53,
NQO1, NSA2, OAS2, OPHN1, ORAI3, P2RX4, P4HA1, P4HTM, PARN, PARP2, PCDH12, PCDHGA5, PDE2A, PDE4C, PECAM1, PGA3, PGAP4, PHB2, PHF1, PIGR, PIH1D1, PIK3C2B, PLAT, PLCD1, PLCG2,
PLEKHO2, PLSCR3, PODXL, POLDIP2, POMT1, PPAN, PPM1F, PPME1, PPP1R13L, PRAF2, PRCP, PRDM14, PRKCSH, PRODH2, PSAP, PSG4, PSMB2, PSMC1, PTPRO, PTTG1, PXDN, QARS, R3HDM2, R3HDM4, RAB13,
RAB20, RAB6B, RABEP2, RAD23A, RAMP3, RASL10A, RBM15B, REC8, RELA, RHOG, RIN2, RMND5B, RNASEH2B, RNF122, RNF144A, ROCK2, RORC, RPL14, RPL23A, RPL24, RPL27, RPL36, RPL37A, RPL38, RPL39,
RPL41, RPL7A, RPLP1, RPP30, RPS18, RPS20, RPS21, RPS27, RPS28, RPS29, RPSA, RRAGC, RTCB, RUSC1, S100A10, S100A6, SCAMP2, SCN10A, SEMA4A, SEMA4G, SEPTIN9, SERPINA4, SF3A2, SFN, SGSM2,
SIGLEC15, SIRT2, SLC12A5, SLC12A7, SLC16A2, SLC2A9, SLC41A3, SLC66A1, SLC6A13, SPACA9, SPSB3, SPX, SRSF4, STAT4, STOM, STX18, STX8, SUMO2, SUOX, SYF2, SYT13, TAC3, TATDN2, TCN2, TCTN1,
TEAD4, TEK, TGM5, TIMM8B, TMEM161A, TMEM214, TMEM223, TMSB10, TNFAIP2, TNK1, TNPO3, TOMM7, TRIP10, TRPM2, TSC22D1, TSKU, TSPAN13, TSPAN32, TTLL12, UBA52, UBE2C, UBE2L6, UBN1, UIMC1, USP13,
USPL1, VAT1, VPS35, VPS52, VWF, WDR12, WNT6, XDH, XKR8, YJU2B, YY2, ZBTB39, ZC3H11A, ZIM2, ZMAT3, ZMIZ2, ZNF384, ZNF419, ZNF442, ZNF669, ZNF706, ZNF721, ZNF747, ZNF862, ZW10

Down-regulated or lower (250):
ACTB, ACTG1, ACTR3, AKAP12, ALDOA, ANXA1, ANXA2, ANXA5, ARF1, ARHGAP29, ARHGDIB, ATP1B3, ATP5F1A, ATP5F1B, ATP5MC3, ATP5MF, ATP5MG, ATP5PB, ATP5PD, B2M, BASP1, BEX3, BLOC1S5, BRD9, CALM2,
CALR, CANX, CAV1, CCN1, CCN2, CD63, CD81, CD9, CDIPT, CHCHD2, CKS1B, CKS2, COX8A, CRIM1, CSNK2B, CSTB, CYCS, DDAH1, DDX39B, DDX5, DEK, DHX15, DYNLL1, EDN1, EEF1A1,
EEF1A1P9, EEF1G, EEF2, EFEMP1, EIF3D, EIF3E, EIF4A1, EIF4G2, ENO1, ENY2, FABP4, FABP5, FBL, FHL2, FKBP1A, FN1, FSTL1, GAPDH, GBE1, GJA1, GLO1, GLRX5, GNAS, GNG5, H2AZ1,
HIF1A, HK1, HLA-A, HMGA1, HMGB1, HMGB2, HMGN1, HMGN3, HNRNPA1P10, HNRNPA2B1, HNRNPAB, HNRNPC, HNRNPH1, HNRNPK, HNRNPR, HSP90AA1, HSP90AB1, HSPA5, HSPA8, HSPB1, HSPD1, HYOU1, ICAM2, IFITM3, ITGAV,
KPNA2, LDHA, LDHB, LGALS1, LRRC59, MAPK6, MARCKSL1, MAT2B, MATR3, MCAM, MGST3, MMP1, MMP2, MORF4L1, MORF4L2, MRPL28, MSN, MT1E, MT1HL1, MT1X, MT2A, MTCH1, MYL12B, MYL6, MYOF,
NACA, NAP1L1, NDUFAB1, NDUFC1, NDUFC2, NES, NHP2, NPIPA1, NPM1, NUCLEOLIN, OAT, OAZ1, ODC1, PABPC1, PARK7, PDIA6, PFN1, PGAM1, PKM, PLS3, PNRC2, POLR2B, POMP, PPIA, PRDX1,
PRSS23, PSMA6, PSMD1, PSMD2, PSMD7, PTBP1, PTGES3, PTMA, PTX3, RAB1A, RAN, RARS1, RBBP7, REXO2, RHOB, RLIM, RPL11, RPL13A, RPL13AP6, RPL17, RPL18, RPL18AP3, RPL19, RPL21, RPL23,
RPL27A, RPL28, RPL29, RPL31, RPL34, RPL35, RPL36A, RPL6, RPL9, RPLP0, RPS12, RPS13, RPS14, RPS15A, RPS16, RPS17, RPS19, RPS2, RPS23, RPS24, RPS25, RPS26, RPS27L, RPS3, RPS3A,
RPS6, RPS8, RRM2, RTN4, RTRAF, SARAF, SDCBP, SEC61B, SERBP1, SERPINE1, SLC25A3, SLC25A5, SLC38A2, SLIRP, SNRPB, SNRPC, SNRPD2, SNRPG, SPARC, SRGN, SRP9, SRSF2, THBS1, TIE1, TMA7,
TMSB4X, TPI1, TPT1, TUBA1A, TUBA1B, TUBA1C, TUBB, TUBB3, TUBB4B, TUBB6, U2AF1, UBA1, UBC, UFD1, UQCR10, UQCRFS1, UQCRQ, VAPA, VIM, VPS26A, XPO1, YBX1, YWHAE, YWHAQ, ZWINT

Study: GSE2450
